NO-ASA
Homo sapiens, Harmonizome dataset LINCS L1000 CMAP Chemical Perturbation Consensus Signatures

Set type: small molecule perturbation
Association: gene-small molecule associations by differential expression of gene following small molecule perturbation
Measurement: gene expression by L1000 assay

Increased expression (4):
HMOX1 DNAJB1 HSPA8 HSPD1
